# Oligonucleotides, PMC6196293 (Table1)

Organism: Homo sapiens
Source: Enrichr library Table Mining of CRISPR Studies
Set type: hits from tables of published CRISPR screens

Genes (9):
CSF1, CSF1R, FMOD, GAL3ST2, GAPDH, GHR, IL22RA2, MPEG1, NR1H3

Study: PMC6196293
